MEST
Homo sapiens, Harmonizome dataset LINCS L1000 CMAP CRISPR Knockout Consensus Signatures

mesoderm specific transcript. This gene encodes a member of the alpha/beta hydrolase superfamily. It is imprinted, exhibiting preferential expression from the paternal allele in fetal tissues, and isoform-specific imprinting in lymphocytes. The loss of imprinting of this gene has been linked to certain types of cancer and may be due to promotor switching. The encoded protein may play a role in development. Alternatively spliced transcript variants encoding multiple isoforms have been identified for this gene. Pseudogenes of this gene are located on the short arm of chromosomes 3 and 4, and the long arm of chromosomes 6 and 15. [provided by RefSeq, Dec 2011] (NCBI Entrez Gene Database, 4232)

Link: https://ncbi.nlm.nih.gov/gene/4232
Set type: gene perturbation
Association: gene-gene associations by differential expression of gene A following perturbation of gene B
Measurement: gene expression by L1000 assay

Increased expression (249):
SSBP2, S100P, LYZ, PLCB1, HS2ST1, ADAT1, AKAP8, AURKB, DLK1, PPARG, TM4SF4, GABRP, MT1F, MT1X, MT1H, RAB25, MT1G, KRT19, STXBP2, KRT7, MYBL2, FABP4, ATP2A3, NFATC3, MUC5AC,
F13A1, EIF2S3, DHRS2, MT1HL1, CRABP1, MT2A, HOXC6, CXCL12, IGFBP2, NID1, AKAP12, MEN1, MYBL1, TCN1, TESC, HSD17B2, TFF2, PLTP, VWF, BGN, TPM4, PDGFRA, ELANE, RNASET2, LY75,
AMDHD2, IL13RA2, SMC1A, TFRC, NR2F6, ESR1, SLC5A6, SPINK1, COL6A1, COL3A1, PAX5, MAGEA3, LYVE1, ELF5, CRIP1, GYPC, TGFA, HHEX, RPS6KA2, HBB, SMYD2, SRPX, C1orf115, MDK, WDR7,
MAGEA12, QPRT, MAOA, SH3YL1, CTSC, NHERF1, GPC3, FEZ1, CNN2, GSTM3, PRKACB, COL6A2, HIVEP2, SKIC8, NDC80, HYAL1, HOXB7, COLEC11, TUBB6, SMCHD1, PCSK1N, MUC5B, NT5E, ARFGEF1, RRAGD,
TEX10, CD40, IDH2, FBXO5, CRIP2, ALDH5A1, GMDS, SORL1, PKIA, TMT1A, PEG3, PSMB4, TMSB15A, CD200, ZHX2, MME, HYOU1, FKBP5, ALDOA, SULT1C2, NLGN4X, FOXO1, CSRP3, CFD, MAN2A1,
ISG20, RRS1, CDKN2C, TM4SF5, MOXD1, PSMC3, ANPEP, NCALD, KYAT3, GOLGA8A, CLINT1, ADGRL2, RAMP1, CA2, FAM111A, UBR7, SCNN1A, MARCO, SLC7A1, PODXL, CPQ, RASA4, FZD6, ID1, DMD,
LGALS4, EIF5B, PLIN3, RGS13, MBOAT2, CCN2, P4HB, POU2AF1, QKI, HEPH, SERPINA1, HAUS7, PLCG2, COL6A3, MMP2, MFAP5, PRR4, CASP3, CCNC, CAMP, TM9SF3, RRM2, SP140L, TRH, NCAM1,
AXIN1, SLC6A8, DALRD3, HSPB1, ASF1B, GRAMD1C, CASP2, SDC2, PPP1R16B, OSBPL11, DMTF1, FDX1, SAXO6, RASSF2, CTSG, PLBD1, SPHK1, TBC1D15, S100A8, KRT23, FBXO21, VPS72, MAN1A1, MECOM, ADM,
PRIM1, DCLK1, TWF2, EIF3K, SLC6A14, EEIG1, AEBP1, JADE2, WASHC4, MMP19, H1-0, KRT8, ERAP2, XPNPEP2, PASK, LUM, PDE10A, SNX24, SPC25, CLDN10, SLC35E3, CD79A, TENT5A, AHCY, GCHFR,
HOMER1, PIK3R1, APOA1, PDCD4, DEFA4, LPIN1, CHEK1, THYN1, PRB3, MYRF, GUCY2C, HOXC4, IRAK3, ADA, CTSE, TWIST1, ACSL1, SERPINB5, COL2A1, NCAPD2, ZNF652, ADGRG2, TCF7, PRKD2

Decreased expression (250):
EIF1AY, RPS4Y1, KDM5D, RRAGA, MAP7, FIS1, EMP3, ZBTB18, PTPRD, BAMBI, TIMM22, SPRED2, ZBTB20, DUSP5, TRIB2, CCND2, CLGN, IDO1, CXCL13, RND3, H2BC5, SLC39A6, TOX3, CCR2, TGFBI,
CFB, AMACR, TNFSF10, CXCL10, NVL, AXL, NR4A2, TGM2, DDX3Y, CXCL11, CX3CR1, DEGS1, BMP4, BTG2, MLLT3, ABCC4, AP1S2, IER5, NPY, SERPINF1, NKX3-1, ATP6V1B2, PLAAT4, TNFAIP6, IFI44L,
CNN3, PAK1, ALDH8A1, NPR3, TNFRSF10B, AKR1B1, PLAT, SUPV3L1, VAV3, TNC, PLK2, H2BC12, CAPN2, GPRC5A, P3H2, FGL2, CASP1, AHNAK2, GUCY1A1, IL6R, GLIPR1, SATB2, NUPR1, GAPDH, NAV3,
LPXN, NOTCH2NLA, CXCL8, PTN, COL4A3, MET, PHLDA2, OPN3, PFKM, PHACTR2, GLCE, KCTD5, CAPG, SLCO1B3, XPO7, CXCL9, KANK1, COPS7A, MITF, LY86, EPHB2, MMP12, CTBP2, ELOVL5, GPX1,
HSPA2, LIMCH1, CNOT7, MYCL, LXN, FN1, DNAJA1, CITED2, GAS6, CDC42EP3, LITAF, KLK2, EXPH5, S100A4, LRP4, LEPROT, RGS1, MS4A6A, PDGFA, RNASE1, COL4A5, TRIP6, SORD, HMGCS1, IL11,
IKBKE, NOTCH2, SCAF4, OLFML2A, ACP3, AK1, PUM3, RBFOX2, HPGDS, LGALS2, NAV2, ATP5MF, USP9Y, VEGFA, GSTA4, MMP1, DYNLL1, KIAA0930, ARL6IP5, NPC2, IFIT1, IGFBP6, TFPI2, OAT, ARHGEF10,
ATP10D, TRIM22, KLK3, MFHAS1, TIMP3, PTGS2, TSPAN6, SPOCK1, NEFH, NRG1, WASL, SLC16A4, PDLIM4, TMEM158, KCNN2, CD38, TGFB3, PITRM1, PRKAR2B, FBXO28, SIK1, KIF1A, FXYD6, SMTN, MBL2,
CDHR1, NPTN, DCTN6, SRD5A1, SPRY2, ZNF532, SMAD7, MX1, HP, NOX1, APOC1, MYLIP, ADRB2, HSPA6, FOXF2, LPAR1, NR2F2, ANKRD10, WWTR1, ADAM28, PARM1, TGFB2, KIF5B, DKFZP586I1420, TPM2,
SLIT2, RCBTB2, APOD, GEM, SOCS6, GALNT11, CAAP1, HDGFL3, PIP, NR4A1, PIEZO2, GATA6, EFHD1, CWH43, GADD45A, BEX4, LBH, CD86, NEO1, PYCARD, CHMP5, CNIH4, PTPRO, SLC6A1, CTSL,
TSC22D1, KLF4, COL9A2, MSRB2, TOPORS, CST6, MSRA, GCLC, MIR22HG, GPX2, PAGE4, CYB5A, CUX2, ADORA2B, IRF8, P4HA1, BICD2, TRIO, TNNT1, CIAPIN1, ALG8, FAM30A, CASD1, NUDT9, DUSP14
